Gene list: Erythromycin-1500 mg/kg in CMC-Rat-Liver-5d
Species: Rattus norvegicus
Database: Enrichr library DrugMatrix
Set type: genes differentially expressed in rat or human cells and tissues after a compound
Resource: https://ntp.niehs.nih.gov/drugmatrix/

Up-regulated or higher (320):
Abcb11, Abcb6, Abcc2, Abcc3, Abhd17c, Acaa1b, Acox2, Acsl4, Acsm2, Acss2, Acy1, Adi1, Agt, Ahcy, Akap17a, Akr1a1, Akr1c14, Akr7a3, Alas1, Alcam, Anapc2, Anapc5, Ap2m1, Apoa1, Apoa2,
Apoa5, Apoe, Arl2bp, Arpin, As3mt, Asgr2, Atf3, Atp1b1, Atp5f1c, Atp5f1d, Atp5mf, Atp5po, Atp6v0b, Atp9b, Azgp1, Bag3, Bdh2, Bnip3l, Bri3, Bsg, Btg2, Bud31, C1qa, C2, C3,
C4bpb, Ca5a, Calm3, Camk1, Cavin3, Ccs, Cd276, Cd63, Cdc50b, Cfi, Chac1, Chchd3, Churc1, Cidea, Cisd1, Cln6, Clta, Clu, Col18a1, Commd9, Comt, Comtd1, Cope, Cops4, Copz2,
Cox19, Cpn1, Cr1l, Creg1, Csad, Cstb, Ctsf, Ctsl, Cuta, Cyb5a, Cyp2c6, Cyp2e1, Cyp3a18, Cyp3a23-3a1, Cyp7a1, Dgat2, Diaph1, Dnpep, Dpp4, Dpp7, Dram2, Dusp3, Dynll2, Ebpl, Eef1b2,
Eif3g, Eif3h, Eif4ebp1, Emc10, Emc3, Enc1, Entpd4, Epcam, Ephx1, Erlin1, Esd, Etf1, Ethe1, Exosc4, F5, Fbxo6, Fbxw5, Fcgrt, Fkbp11, Fmo5, Ftcd, Fth1, Fuca1, Gabarap, Gamt,
Gcgr, Gda, Gdf11, Gdf15, Glmp, Glyatl2, Gmppa, Gnptg, Gpnmb, Grhpr, Gsta2, Gsta3, Gstp1, Hexa, Hmgn1, Hnrnpk, Hnrnpm, Hpn, Hprt1, Hspa8, Iah1, Idi1, Ier2, Igfbp2, Insig2,
Irak1, Itih4, Jtb, Klf6, Lamp1, Laptm4b, Lgals3, Lhpp, Lyplal1, Manba, Mat1a, Mfn1, Mgmt, Mmp14, Mpnd, Mrpl11, Mrps12, Mrps35, Mst1, Mtarc1, Mtarc2, Mvk, Mxd4, Ncln, Ndufa5,
Ndufv2, Nedd8, Net1, Ninj1, Nit1, Nme2, Nme3, Nop53, Npc2, Nqo1, Nr1h3, Nrbp2, Nupr1, Orm1, Os9, Osgin1, Ostf1, P2ry2, Pabir1, Pacc1, Pbld1, Pdlim1, Perp, Pfdn1, Pgam1,
Pgap2, Pgcka1, Pigr, Pkdcc, Plaat3, Plbd2, Plekhg5, Plin3, Plpp2, Plpp3, Pnpla2, Pold4, Polg, Pon2, Prdx2, Prelid1, Psma4, Psma5, Psma6, Psmb3, Psmc1, Psmc2, Psmc4, Psmd2, Psmd4,
Pts, Pxmp2, Rab11a, Rab5if, Rack1, Ran, Rbbp7, Rbis, Rbp1, Reep6, Rfc1, RGD1561181, RGD1564906, RGD1565157, Rnaset2, Rnf130, Rpl10, Rpl10a, Rpl12, Rpl23, Rpl32, Rpl6, Rps11, Rps15, Rps19,
Rps20, Rps3a, Rps5, Rps6, Rps8, Rpsa, Samm50, Sat2, Sdf4, Sec11a, Secisbp2l, Selenbp1, Selenof, Selenow, Serpina10, Serpina11, Sgta, Slc22a1, Slc22a18, Slc25a25, Slc26a8, Slc48a1, Slc7a5, Snrnp25, Snrnp27,
Sod1, Spp2, St3gal6, Stap2, Stard10, Sult1a1, Sult1b1, Sult2a1, Tbca, Tcea3, Tgoln2, Timm13, Tmed9, Tmem134, Tmem205, Tmem256, Tmem50a, Tmem97, Tprg1l, Tpt1, Trappc6a, Ttc1, Tubb4b, Txn1, Tyrobp,
Uap1l1, Ubl3, Ufsp2, Ugdh, UGT1A6, Uqcrh, Urah, Urod, Use1, Usp5, Vdac2, Vdac3, Washc3, Wbp1l, Wbp2, Wsb2, Xylb, Zeb1, Zfand6, Zfp36l1

Down-regulated or lower (280):
A2m, Aadac, Aadat, Abcc6, Abhd2, Abhd8, Abi1, Acaa2, Acadl, Acadm, Acads, Acadvl, Acat1, Acly, Acox1, Acsl1, Acta2, Adh1c, Adh4, Adipor2, Adtrp, Aifm1, Alad, Alas2, Alb,
Aldh3a2, Amacr, Ang, Anp32e, Apcs, Apoc1, Tat, Atp5f1a, Atp5mc3, Avpr1a, Baat, Banf1, Bckdhb, Bkgd, C4bpa, C9, Ca3, Carhsp1, Ccl6, Cd302, Cdc50a, Cdh17, Cdo1, Cela1, Ces1c,
CES5, Chdh, Clec4f, Clpx, Cops9, Cox5a, Cp, Cpb2, Cpq, Cpt1a, Creld2, Crot, Csrp1, Cth, Ctsc, Cxcl12, Cycs, Cyp1a2, Cyp2a2, Cyp2c11, Cyp2c22, Cyp2f4, Cyp4f6, Ddc, Depp1,
Dexi, Dhtkd1, Dio1, Dmgdh, Dnase1l3, Dpys, Dstn, Dus1l, Echdc1, Echs1, Egfr, Ehhadh, Eif5, Enpep, Enpp2, Ephx2, F10, Fabp1, Fabp7, Fads1, Fads2, Fasn, Fbp1, Fbxo9, Fcna,
Fetub, Fgb, Flna, G0s2, G6pc1, Gbe1, Gck, Gckr, Gclc, Ghdc, Gjb1, Gldc, Glod5, Gls2, Glul, Gnmt, Gnpnat1, Gstm1, Gstt3, Haao, Hacl1, Hadh, Hadhb, Hal, Hao2,
Herpud1, Hp, Hsd17b10, Hsd17b6, HSD3B, Hspa5, Hspe1, Ibsp, Idh3g, Immt, Inmt, Isca2, Ivd, Jchain, Kctd6, Khk, Kynu, Lage3, Lamp2, Lcat, Ldha, Ldhal1, Ldhd, Lipc, Lman1,
LOC120101643, LOC685548, Lrp1, Ltbp4, Lypla1, Macrod1, Mag, Map2k5, Mbl1, Mcee, Mdh2, Mgat4b, Mgst1, Mpc1, Mpst, Mrpl15, Mrpl16, Mrpl9, Mrps5, Mrps7, Msrb1, Ndufs7, Nfe2l2, Nipsnap1, Nit2,
Nlgn2, Nptxr, Nr0b2, Nr1h4, Nrep, Nubp1, Nudt4, Otc, Pah, Pcca, Pccb, Pck1, Pdia5, Pecr, Pemt, Pfkfb1, Pgap6, Pgk1, Pgrmc1, Pgrmc2, Phb2, Phlda3, Pkig, Pklr, Plg,
Pmpca, Pnrc1, Pc, Pon1, Ppa1, Ppif, Ppp1r3c, Prdx4, Prodh1, Prph, Pyroxd2, Rarres2, Rcl1, Rdh16, Retsat, RGD1565889, Rida, Rnase4, Rpl39, RT1-Da, Sar1b, Scp2, Sdcbp, Sdf2l1, Sdhb,
Selenop, Serp1, Serpina3c, Serpina3m, Serpina3n, Serpind1, Serping1, Serpini2, Sert1, Shmt2, Sigmar1, Slc10a1, Slc16a1, Slc19a2, Slc22a7, Slc27a2, Slc37a4, Slc39a4, Slc39a8, Slco2b1, Slpi, Smad5, Smim14, Smpd1, Sparc,
Spcs3, Srd5a1, Stac3, Stat2, SULT1C1, Sult1e1, Sumo3, Tacr1, Tardbp, Tcp1, Tln2, Tmbim6, Tmed7, Tmem150a, Tmem176a, Tmpo, Tram1, Trap1, Tsc22d1, Tsku, Tspan12, Tst, Ttn, Ubqln1, Ugt2b15,
Uqcc2, Uqcrc2, Vtn, Wfdc2, Zfp354a
